CC-08-JZ09_1uM
Homo sapiens, Harmonizome dataset NIBR DRUG-seq U2OS MoA Box Gene Expression Profiles

Dose=1uM, Dykellic Acid, Apoptosis Inhibitors;IL-4 Production Inhibitors;IL-2 Production Inhibitors targeting IL2, IL4 (Novartis, 6397984)

Link: https://pubchem.ncbi.nlm.nih.gov/compound/6397984
Set type: drug perturbation
Association: gene-drug perturbation associations by differential expression of gene following drug perturbation
Measurement: gene expression by RNA-seq

Increased expression (5):
- MRPS21 (mitochondrial ribosomal protein S21)
- TIMM8B (translocase of inner mitochondrial membrane 8 homolog B)
- RPS28 (ribosomal protein S28)
- RPS11 (ribosomal protein S11)
- SNU13 (small nuclear ribonucleoprotein 13)

Decreased expression (5):
- BEX4 (brain expressed X-linked 4)
- LGALS8 (galectin 8)
- DNAJC21 (DnaJ heat shock protein family (Hsp40) member C21)
- ZDHHC4 (zDHHC palmitoyltransferase 4)
- RTN3 (reticulon 3)
